Organism: Homo sapiens
Source: Harmonizome dataset Carcinogenome Chemical Perturbation Carcinogenicity Signatures
Set type: small molecule perturbation
Association: gene-small molecule perturbation associations by differential expression of gene following small molecule perturbation
Measurement: gene expression by L1000 assay

Increased expression (14):
- LAGE3 (L antigen family member 3)
- CLNS1A (chloride nucleotide-sensitive channel 1A)
- ACAA1 (acetyl-CoA acyltransferase 1)
- CNRIP1 (cannabinoid receptor interacting protein 1)
- PEX11A (peroxisomal biogenesis factor 11 alpha)
- TLR4 (toll like receptor 4)
- ZNF586 (zinc finger protein 586)
- HBB (hemoglobin subunit beta)
- ADGRE2 (adhesion G protein-coupled receptor E2)
- TGFBR2 (transforming growth factor beta receptor 2)
- LILRA6 (leukocyte immunoglobulin like receptor A6)
- ADGRE1 (adhesion G protein-coupled receptor E1)
- THAP12 (THAP domain containing 12)
- ATP6AP1 (ATPase H+ transporting accessory protein 1)

Decreased expression (11):
- RNF167 (ring finger protein 167)
- UFM1 (ubiquitin fold modifier 1)
- CHMP4B (charged multivesicular body protein 4B)
- TUBB6 (tubulin beta 6 class V)
- CCNB1 (cyclin B1)
- TES (testin LIM domain protein)
- CCDC86 (coiled-coil domain containing 86)
- KIF14 (kinesin family member 14)
- ATP11B (ATPase phospholipid transporting 11B (putative))
- KRT14 (keratin 14)
- PRX (periaxin)

Set: CRCGN016_MCF10A.TP53.M_24H:D24
picloram, technical grade 11.37 um perturbation at 24 h in MCF10A.TP53.M (Carcinogenome)
